# harmaline-2149

Organism: Homo sapiens
Source: Harmonizome dataset CMAP Signatures of Differentially Expressed Genes for Small Molecules
Set type: small molecule perturbation
Association: gene-small molecule associations by differential expression of gene following small molecule perturbation
Measurement: gene expression by microarray

Increased expression (99):
CLCA1 CADM4 CPT1A GOLGA2 MED25 PAFAH2 SIRPA TMEM63A EIF1 GRM2 GOSR2 BIN1 ABCA2 EFNA4 PAPSS2 DAPK1 CEP41 IFT27 CAMSAP1 GPR153 SAMD4A DDR1 MUC1 FADS3 STK11
NDUFA2 MAL PRKAR2A TMC7 DNAI2 MUC8 MVD IL11 SMAD5-AS1 MAPK14 EEF2KMT ANXA2P2 PVR GFOD2 HLA-DRA COXFA4L2 MON2 ZNF510 MYOF CBR3 VEGFA EHD2 FHL1 ABCD4 ZBTB20
CAMSAP2 RPRM PDCD4 GNL3L HIC2 FAM13A AQP1 TAGLN3 DNAJB5 SYNM SGCB MCAM ATP9B GSG1 HTR2B RUSC2 B9D2 CDHR2 ZNF862 GRPR LRRC31 FZR1 TRAF1 MDM2 APPL2
CD59 FUT6 ADGRB1 KHDRBS1 ZNF280B H3C11 LILRA1 DAB2 MYL4 TSC22D3 SMURF1 ISL1 HLA-DPA1 LRP6 FUBP1 ABCG4 TNFSF18 KCNS1 BEGAIN ALOXE3 MFAP3 GAP43 SLC35D2 CEP164

Decreased expression (98):
- AGPAT3 (1-acylglycerol-3-phosphate O-acyltransferase 3)
- AHCTF1 (AT-hook containing transcription factor 1)
- AIM2 (absent in melanoma 2)
- ALPK1 (alpha kinase 1)
- APOBEC3C (apolipoprotein B mRNA editing enzyme catalytic subunit 3C)
- ARFGAP1 (ARF GTPase activating protein 1)
- ATP8B2 (ATPase phospholipid transporting 8B2)
- BAHD1 (bromo adjacent homology domain containing 1)
- BAP1 (BRCA1 associated deubiquitinase 1)
- BBC3 (BCL2 binding component 3)
- BCL2L2 (BCL2 like 2)
- BTBD8 (BTB domain containing 8)
- CCDC9 (coiled-coil domain containing 9)
- CD320 (CD320 molecule)
- CHST8 (carbohydrate sulfotransferase 8)
- CIDEB (cell death inducing DFFA like effector b)
- CORT (cortistatin)
- CYSLTR1 (cysteinyl leukotriene receptor 1)
- DEAF1 (DEAF1 transcription factor)
- DGKG (diacylglycerol kinase gamma)
- DHRS3 (dehydrogenase/reductase 3)
- DOK5 (docking protein 5)
- DOLK (dolichol kinase)
- DUSP2 (dual specificity phosphatase 2)
- EDAR (ectodysplasin A receptor)
- EGR2 (early growth response 2)
- ENO3 (enolase 3)
- EXOSC1 (exosome component 1)
- FOSB (FosB proto-oncogene, AP-1 transcription factor subunit)
- FOXC1 (forkhead box C1)
- GAMT (guanidinoacetate N-methyltransferase)
- GCH1 (GTP cyclohydrolase 1)
- GIT1 (GIT ArfGAP 1)
- GPR19 (G protein-coupled receptor 19)
- GTF3C5 (general transcription factor IIIC subunit 5)
- H2AC8 (H2A clustered histone 8)
- HIVEP3 (HIVEP zinc finger 3)
- HOXC8 (homeobox C8)
- IFT70A (intraflagellar transport 70A)
- IGF2BP2 (insulin like growth factor 2 mRNA binding protein 2)
- IGFLR1 (IGF like family receptor 1)
- INO80D (INO80 complex subunit D)
- JUP (junction plakoglobin)
- KDM5C (lysine demethylase 5C)
- LHFPL6 (LHFPL tetraspan subfamily member 6)
- LLGL2 (LLGL scribble cell polarity complex component 2)
- LOC100287590
- LRP3 (LDL receptor related protein 3)
- LRP5 (LDL receptor related protein 5)
- METTL16 (methyltransferase 16, RNA N6-adenosine)
- MX1 (MX dynamin like GTPase 1)
- NHEJ1 (non-homologous end joining factor 1)
- NRGN (neurogranin)
- NSD1 (nuclear receptor binding SET domain protein 1)
- ODF2 (outer dense fiber of sperm tails 2)
- PER3 (period circadian regulator 3)
- PHACTR1 (phosphatase and actin regulator 1)
- PHACTR4 (phosphatase and actin regulator 4)
- PITPNM1 (phosphatidylinositol transfer protein membrane associated 1)
- PLCB3 (phospholipase C beta 3)
- PMFBP1 (polyamine modulated factor 1 binding protein 1)
- PMP22 (peripheral myelin protein 22)
- POLH (DNA polymerase eta)
- POLL (DNA polymerase lambda)
- POMGNT1 (protein O-linked mannose N-acetylglucosaminyltransferase 1 (beta 1,2-))
- PPT2 (palmitoyl-protein thioesterase 2)
- PRAF2 (PRA1 domain family member 2)
- PRR14L (proline rich 14 like)
- PSKH1 (protein serine kinase H1)
- RAB13 (RAB13, member RAS oncogene family)
- RAB17 (RAB17, member RAS oncogene family)
- RAB3IL1 (RAB3A interacting protein like 1)
- RNF2 (ring finger protein 2)
- RNF39 (ring finger protein 39)
- RNPEPL1 (arginyl aminopeptidase like 1)
- RPL10L (ribosomal protein L10 like)
- SERGEF (secretion regulating guanine nucleotide exchange factor)
- SLC10A3 (solute carrier family 10 member 3)
- SNAI1 (snail family transcriptional repressor 1)
- SOX12 (SRY-box transcription factor 12)
- SPAG4 (sperm associated antigen 4)
- SPAG7 (sperm associated antigen 7)
- TAGLN (transgelin)
- TESK2 (testis associated actin remodelling kinase 2)
- TIMM50 (translocase of inner mitochondrial membrane 50)
- TMEM212 (transmembrane protein 212)
- TNFRSF14 (TNF receptor superfamily member 14)
- TRIM26 (tripartite motif containing 26)
- UNC119 (unc-119 lipid binding chaperone)
- VPS33A (VPS33A core subunit of CORVET and HOPS complexes)
- WNT10B (Wnt family member 10B)
- ZBTB38 (zinc finger and BTB domain containing 38)
- ZNF211 (zinc finger protein 211)
- ZNF250 (zinc finger protein 250)
- ZNF254 (zinc finger protein 254)
- ZNF324 (zinc finger protein 324)
- ZNF528 (zinc finger protein 528)
- ZNF749 (zinc finger protein 749)
